Organism: Homo sapiens
Source: Harmonizome dataset CMAP Signatures of Differentially Expressed Genes for Small Molecules
Set type: small molecule perturbation
Association: gene-small molecule associations by differential expression of gene following small molecule perturbation
Measurement: gene expression by microarray

Increased expression (99):
- A2M (alpha-2-macroglobulin)
- AKR1C4 (aldo-keto reductase family 1 member C4)
- ALDH4A1 (aldehyde dehydrogenase 4 family member A1)
- AP1S1 (adaptor related protein complex 1 subunit sigma 1)
- APOBEC3G (apolipoprotein B mRNA editing enzyme catalytic subunit 3G)
- AREG (amphiregulin)
- ARHGAP26 (Rho GTPase activating protein 26)
- ATP10A (ATPase phospholipid transporting 10A (putative))
- BLZF1 (basic leucine zipper nuclear factor 1)
- C4BPA (complement component 4 binding protein alpha)
- CAMKK2 (calcium/calmodulin dependent protein kinase kinase 2)
- CCDC57 (coiled-coil domain containing 57)
- CCNK (cyclin K)
- CCSER2 (coiled-coil serine rich protein 2)
- CRABP2 (cellular retinoic acid binding protein 2)
- CXCL2 (C-X-C motif chemokine ligand 2)
- DNAJC16 (DnaJ heat shock protein family (Hsp40) member C16)
- EPHB2 (EPH receptor B2)
- EZR (ezrin)
- FGFR1 (fibroblast growth factor receptor 1)
- FLJ11292
- FLOT1 (flotillin 1)
- GDAP1 (ganglioside induced differentiation associated protein 1)
- GLYR1 (glyoxylate reductase 1 homolog)
- GNA11 (G protein subunit alpha 11)
- GPATCH4 (G-patch domain containing 4 (gene/pseudogene))
- GPC1 (glypican 1)
- GSTT1 (glutathione S-transferase theta 1)
- HLA-DPA1 (major histocompatibility complex, class II, DP alpha 1)
- HMGCS1 (3-hydroxy-3-methylglutaryl-CoA synthase 1)
- HMOX1 (heme oxygenase 1)
- HUWE1 (HECT, UBA and WWE domain containing E3 ubiquitin protein ligase 1)
- IFITM1 (interferon induced transmembrane protein 1)
- IGHG1 (immunoglobulin heavy constant gamma 1 (G1m marker))
- ING2 (inhibitor of growth family member 2)
- KCND1 (potassium voltage-gated channel subfamily D member 1)
- KCNS1 (potassium voltage-gated channel modifier subfamily S member 1)
- KDELR3 (KDEL endoplasmic reticulum protein retention receptor 3)
- KIR2DL5A (killer cell immunoglobulin like receptor, two Ig domains and long cytoplasmic tail 5A)
- KLF9 (KLF transcription factor 9)
- KLHL36 (kelch like family member 36)
- LTBP4 (latent transforming growth factor beta binding protein 4)
- MAPK8IP3 (mitogen-activated protein kinase 8 interacting protein 3)
- MCL1 (MCL1 apoptosis regulator, BCL2 family member)
- MED25 (mediator complex subunit 25)
- MID2 (midline 2)
- MMP14 (matrix metallopeptidase 14)
- MMP7 (matrix metallopeptidase 7)
- MTCP1 (mature T cell proliferation 1)
- MVD (mevalonate diphosphate decarboxylase)
- MYO15A (myosin XVA)
- NAV2 (neuron navigator 2)
- NCKAP1L (NCK associated protein 1 like)
- NEBL (nebulette)
- NINJ2 (ninjurin 2)
- NR4A3 (nuclear receptor subfamily 4 group A member 3)
- NR6A1 (nuclear receptor subfamily 6 group A member 1)
- NTRK2 (neurotrophic receptor tyrosine kinase 2)
- OR2H2 (olfactory receptor family 2 subfamily H member 2)
- OXCT2 (3-oxoacid CoA-transferase 2)
- PAIP2B (poly(A) binding protein interacting protein 2B)
- PDGFA (platelet derived growth factor subunit A)
- PDLIM7 (PDZ and LIM domain 7)
- PHACTR1 (phosphatase and actin regulator 1)
- PLA2G4C (phospholipase A2 group IVC)
- PRX (periaxin)
- PXN (paxillin)
- RAB6A (RAB6A, member RAS oncogene family)
- RAC3 (Rac family small GTPase 3)
- RANBP1 (RAN binding protein 1)
- RASGRP2 (RAS guanyl releasing protein 2)
- RBFA (ribosome binding factor A)
- RGS5 (regulator of G protein signaling 5)
- RIMS1 (regulating synaptic membrane exocytosis 1)
- RNF25 (ring finger protein 25)
- RPS6KA6 (ribosomal protein S6 kinase A6)
- RUFY3 (RUN and FYVE domain containing 3)
- SBNO2 (strawberry notch homolog 2)
- SEMA3C (semaphorin 3C)
- SLC16A3 (solute carrier family 16 member 3)
- SLC39A9 (solute carrier family 39 member 9)
- SLC67A1-AS (SLC67A1 antisense RNA)
- SMARCA4 (SWI/SNF related BAF chromatin remodeling complex subunit ATPase 4)
- SNCA (synuclein alpha)
- SRF (serum response factor)
- SYDE1 (synapse defective Rho GTPase activating protein 1)
- TBCD (tubulin folding cofactor D)
- TCF3 (transcription factor 3)
- TNFAIP1 (TNF alpha induced protein 1)
- TREML2 (triggering receptor expressed on myeloid cells like 2)
- TSC22D2 (TSC22 domain family member 2)
- TTC38 (tetratricopeptide repeat domain 38)
- UBE2I (ubiquitin conjugating enzyme E2 I)
- VNN1 (vanin 1)
- WRAP53 (WD repeat containing antisense to TP53)
- WSCD1 (WSC domain sialate O sulfotransferase 1)
- ZBTB17 (zinc finger and BTB domain containing 17)
- ZFYVE9 (zinc finger FYVE-type containing 9)
- ZNF235 (zinc finger protein 235)

Decreased expression (97):
PYGB, CEL, ZNF408, RPA4, SLC67A1, AHDC1, CX3CR1, BTBD18, GPR19, DNM3, ZNF177, TIGD6, BPGM, RAB3A, CHST7, PRSS53, ITGAX, AHR, DNAJA4, SLC16A4, TMED1, PPP6R3, GIT1, NDE1, RTL10,
MMACHC, SLC8B1, NT5DC3, TMA16, UBQLN4, TUFT1, ZNF322P1, IFT81, FOXD1, EPHB4, MEGF8, PROCR, TFEC, RHBDF1, GUSBP3, DPEP2, CDK3, MREG, TRPV1, TICAM1, CLCN2, COL9A2, SLC2A6, SEMA4D, LINS1,
EXD3, CHMP6, VASH1, ZDHHC14, BSPRY, ABCB4, SEMA3G, CISH, OR7E47P, SFXN1, ATG2A, TIAM2, ACP3, NCS1, TMEM184B, CIDEC, IPO8, SIGLEC15, ATPAF2, ARRB1, PCBP4, SNX29P2, DOK3, NDUFAF7, STAG3L1,
TPCN1, STAG3L4, PHKG2, DYNC2H1, GTF3C5, IL3RA, MICAL3, ARID5B, DEFB1, EPHX1, ZNF215, PPIEL, FLT4, GSTM2, XRCC3, SPATA2L, IMPDH1, CD3D, POLL, COQ6, LIN7B, SLC22A14

Gene list: terconazole-2484
